Organism: Homo sapiens
Source: Harmonizome dataset LINCS L1000 CMAP Chemical Perturbation Consensus Signatures
Set type: small molecule perturbation
Association: gene-small molecule associations by differential expression of gene following small molecule perturbation
Measurement: gene expression by L1000 assay

Increased expression (58):
BTF3P11, MRPS2, GGCT, EDAR, GNAI1, SEL1L3, PAEP, GARRE1, ZBTB43, GRIN2A, CAMSAP1, PLSCR3, ALK, NR4A2, MON1B, PARP8, PRKAR2B, IL7R, MAP3K5, NKX6-1, ANKRD1, SELPLG, SPOCK2, ACTC1, CDC14B,
TOR1A, ODC1, PDE4DIP, EDF1, SLC29A3, NFYB, PDLIM3, NECAB2, SGK1, TUBB1, GPD2, TOX3, SEMA6D, PTK2, KLRG1, OLIG2, LINC00623, CAMKMT, TBX1, TCEAL9, SATB2, IKBKE, FGFR2, ALDOA, CSF2RA,
MYH11, DUSP2, DES, PHLPP2, TSPAN32, HIP1, VIPR1, EVI5

Decreased expression (45):
NR2F6 DNAJA3 TNFSF4 OCEL1 MPL TMX2 SLC6A14 USE1 TSPAN13 PPP1R16B F2RL2 CD34 LSM4 PNKP OPN3 EPHX1 YIPF3 PPIA YIF1A MSH6 HYAL1 NCK1 RARB PCNA TPBG
MRPL34 JUP MATN2 PFKL RWDD1 DNAJC4 BABAM1 ALG12 SERPINB1 SNX5 GALNT8 FCGR3B FGFR1 SHOX S100A12 IRGC RPL32 NHERF1 P2RX4 TIMM9

Gene set: BRD-K35827873
